# Volasertib_CHP-212

Organism: Homo sapiens
Source: Harmonizome dataset Tahoe Therapeutics Tahoe 100M Perturbation Atlas
Set type: drug perturbation
Association: gene-drug perturbation associations by differential expression of gene following drug perturbation
Measurement: gene expression by RNA-seq

Volasertib perturbation in CHP-212 cell line (Tahoe Therapeutics)

Increased expression (100):
- VCL (vinculin)
- FMN1 (formin 1)
- TLE4 (TLE family member 4, transcriptional corepressor)
- ZSWIM6 (zinc finger SWIM-type containing 6)
- SLIT2 (slit guidance ligand 2)
- LGR5 (leucine rich repeat containing G protein-coupled receptor 5)
- PDE3A (phosphodiesterase 3A)
- TPST1 (tyrosylprotein sulfotransferase 1)
- THSD4 (thrombospondin type 1 domain containing 4)
- EXT1 (exostosin glycosyltransferase 1)
- ZBTB20 (zinc finger and BTB domain containing 20)
- B2M (beta-2-microglobulin)
- SMYD3 (SET and MYND domain containing 3)
- PTPRK (protein tyrosine phosphatase receptor type K)
- BCAS3 (BCAS3 microtubule associated cell migration factor)
- PLAT (plasminogen activator, tissue type)
- NRG1 (neuregulin 1)
- BPTF (bromodomain PHD finger transcription factor)
- GLCCI1 (glucocorticoid induced 1)
- FAM107B (family with sequence similarity 107 member B)
- KLF7 (KLF transcription factor 7)
- COL4A5 (collagen type IV alpha 5 chain)
- DST (dystonin)
- DSCAM (DS cell adhesion molecule)
- HSPA8 (heat shock protein family A (Hsp70) member 8)
- CENPF (centromere protein F)
- TRIO (trio Rho guanine nucleotide exchange factor)
- ANTXR1 (ANTXR cell adhesion molecule 1)
- SYT1 (synaptotagmin 1)
- ITPRID2 (ITPR interacting domain containing 2)
- FNDC3A (fibronectin type III domain containing 3A)
- RABGAP1L (RAB GTPase activating protein 1 like)
- CEMIP2 (cell migration inducing hyaluronidase 2)
- CTNNB1 (catenin beta 1)
- GPATCH8 (G-patch domain containing 8)
- SOS1 (SOS Ras/Rac guanine nucleotide exchange factor 1)
- INTS6 (integrator complex subunit 6)
- RPS27A (ribosomal protein S27a)
- MYO6 (myosin VI)
- LIMCH1 (LIM and calponin homology domains 1)
- AFF4 (ALF transcription elongation factor 4)
- TMTC2 (transmembrane O-mannosyltransferase targeting cadherins 2)
- LRFN5 (leucine rich repeat and fibronectin type III domain containing 5)
- ARIH1 (ariadne RBR E3 ubiquitin protein ligase 1)
- ANKRD12 (ankyrin repeat domain 12)
- ERC1 (ELKS/RAB6-interacting/CAST family member 1)
- NFE2L2 (NFE2 like bZIP transcription factor 2)
- EIF1 (eukaryotic translation initiation factor 1)
- TRIP12 (thyroid hormone receptor interactor 12)
- PDE10A (phosphodiesterase 10A)
- IER3 (immediate early response 3)
- NALF1 (NALCN channel auxiliary factor 1)
- FER (FER tyrosine kinase)
- ARID5B (AT-rich interaction domain 5B)
- ACTN1 (actinin alpha 1)
- COL4A1 (collagen type IV alpha 1 chain)
- SIK2 (salt inducible kinase 2)
- BAZ1A (bromodomain adjacent to zinc finger domain 1A)
- HAND2 (heart and neural crest derivatives expressed 2)
- VPS13B (vacuolar protein sorting 13 homolog B)
- HIVEP2 (HIVEP zinc finger 2)
- CSNK1A1 (casein kinase 1 alpha 1)
- MED13 (mediator complex subunit 13)
- ARHGAP24 (Rho GTPase activating protein 24)
- PTPRM (protein tyrosine phosphatase receptor type M)
- PLCB1 (phospholipase C beta 1)
- TPT1 (tumor protein, translationally-controlled 1)
- NPAS2 (neuronal PAS domain protein 2)
- AMOTL1 (angiomotin like 1)
- TPM1 (tropomyosin 1)
- DDX5 (DEAD-box helicase 5)
- GPBP1 (GC-rich promoter binding protein 1)
- STAT3 (signal transducer and activator of transcription 3)
- PTPRE (protein tyrosine phosphatase receptor type E)
- MYH9 (myosin heavy chain 9)
- DNM3 (dynamin 3)
- DUSP16 (dual specificity phosphatase 16)
- FRMD4A (FERM domain containing 4A)
- IGF1R (insulin like growth factor 1 receptor)
- ADAMTS9 (ADAM metallopeptidase with thrombospondin type 1 motif 9)
- SMURF2 (SMAD specific E3 ubiquitin protein ligase 2)
- EIF2AK2 (eukaryotic translation initiation factor 2 alpha kinase 2)
- SENP6 (SUMO specific peptidase 6)
- ZNF804A (zinc finger protein 804A)
- MAN1A1 (mannosidase alpha class 1A member 1)
- TCF12 (transcription factor 12)
- LMNA (lamin A/C)
- RIGI (RNA sensor RIG-I)
- PDZRN3 (PDZ domain containing ring finger 3)
- ABL2 (ABL proto-oncogene 2, non-receptor tyrosine kinase)
- DYRK1A (dual specificity tyrosine phosphorylation regulated kinase 1A)
- PCBP3 (poly(rC) binding protein 3)
- ZC3H13 (zinc finger CCCH-type containing 13)
- MBD5 (methyl-CpG binding domain protein 5)
- PSD3 (pleckstrin and Sec7 domain containing 3)
- PLPP1 (phospholipid phosphatase 1)
- STXBP5 (syntaxin binding protein 5)
- TIMP3 (TIMP metallopeptidase inhibitor 3)
- SCN9A (sodium voltage-gated channel alpha subunit 9)
- NEO1 (neogenin 1)

Decreased expression (100):
DDX1, IGF2, PTMA, VIM, BCAT1, HSPA5, GAPDH, CANX, PDIA3, NDRG1, P4HB, WDR45B, IGFBP3, LPIN1, UBA2, RPS6, SCG2, ARID4B, RIC1, LDHB, USP3, HILPDA, SMARCC1, LMAN1, CNOT2,
RAB6A, IARS1, RPTOR, RPLP0, TENT5A, RPS24, RHOBTB3, RO60, SPARC, VDAC1, MBNL2, NUCKS1, PTPRD, SETD5, POTEF, USP34, GARS1, FKBP1A, MDM2, RNF150, TPI1, ZC3H15, HSP90B1, RPS6KC1, DSTN,
RBPJ, ARPC2, KCNQ5, CSDE1, RPL35A, BNIP3L, COPA, PUM2, PICALM, HMGA1, CDK19, UBR5, ACBD3, FNDC3B, GRIK5, ANXA2, SPATS2L, PAXBP1, CCNY, IGF2BP2, THOC1, ESYT2, CYFIP1, PLCB4, ECPAS,
SEPTIN2, UBE3D, TENM3, LRPPRC, ZFR, FUBP3, PSMD12, ASCC3, CUX1, FBL, PRTG, TOMM20, FNBP4, GATAD2B, NPEPPS, RBM26, AOPEP, PFN1, POLR2A, BIRC6, UFM1, CEP95, BPNT2, ARID3A, RPS4X
